Organism: Homo sapiens
Source: Harmonizome dataset CMAP Signatures of Differentially Expressed Genes for Small Molecules
Set type: small molecule perturbation
Association: gene-small molecule associations by differential expression of gene following small molecule perturbation
Measurement: gene expression by microarray

Increased expression (100):
- FNBP1 (formin binding protein 1)
- CCP110 (centriolar coiled-coil protein 110)
- HDAC4 (histone deacetylase 4)
- GLS2 (glutaminase 2)
- CTSV (cathepsin V)
- GSTT4 (glutathione S-transferase theta 4)
- AHDC1 (AT-hook DNA binding motif containing 1)
- PHF20L1 (PHD finger protein 20 like 1)
- CREBZF (CREB/ATF bZIP transcription factor)
- KAT2A (lysine acetyltransferase 2A)
- KHNYN (KH and NYN domain containing)
- TRIM36 (tripartite motif containing 36)
- XAB2 (XPA binding protein 2)
- PPP3R1 (protein phosphatase 3 regulatory subunit B, alpha)
- DAGLA (diacylglycerol lipase alpha)
- CDK3 (cyclin dependent kinase 3)
- CNR2 (cannabinoid receptor 2)
- SEMA4D (semaphorin 4D)
- NF1 (neurofibromin 1)
- ZNF79 (zinc finger protein 79)
- ELP6 (elongator acetyltransferase complex subunit 6)
- SELL (selectin L)
- SLC44A1 (solute carrier family 44 member 1)
- IL1R2 (interleukin 1 receptor type 2)
- CYP26A1 (cytochrome P450 family 26 subfamily A member 1)
- NRP1 (neuropilin 1)
- ARHGEF15 (Rho guanine nucleotide exchange factor 15)
- MMP15 (matrix metallopeptidase 15)
- JRK (Jrk helix-turn-helix protein)
- PSD4 (pleckstrin and Sec7 domain containing 4)
- NDE1 (nudE neurodevelopment protein 1)
- SMARCA4 (SWI/SNF related BAF chromatin remodeling complex subunit ATPase 4)
- TRIM66 (tripartite motif containing 66)
- NR5A2 (nuclear receptor subfamily 5 group A member 2)
- RABEP2 (rabaptin, RAB GTPase binding effector protein 2)
- SPACA9 (sperm acrosome associated 9)
- DLC1 (DLC1 Rho GTPase activating protein)
- ZNF492 (zinc finger protein 492)
- ZNF783 (zinc finger protein 783)
- DELE1 (DAP3 binding cell death enhancer 1)
- PKNOX1 (PBX/knotted 1 homeobox 1)
- ATP6V1C1 (ATPase H+ transporting V1 subunit C1)
- TMEM254 (transmembrane protein 254)
- MEF2A (myocyte enhancer factor 2A)
- OGFRL1 (opioid growth factor receptor like 1)
- COX6A2 (cytochrome c oxidase subunit 6A2)
- CAMTA1 (calmodulin binding transcription activator 1)
- SLC25A37 (solute carrier family 25 member 37)
- CTDP1 (CTD phosphatase 1)
- IPO8 (importin 8)
- SCLY (selenocysteine lyase)
- ALS2CL (ALS2 C-terminal like)
- PDCD6 (programmed cell death 6)
- ACSM1 (acyl-CoA synthetase medium chain family member 1)
- NRSN2 (neurensin 2)
- KIF3C (kinesin family member 3C)
- ADGRL1 (adhesion G protein-coupled receptor L1)
- KLF11 (KLF transcription factor 11)
- JAKMIP2 (janus kinase and microtubule interacting protein 2)
- BRD4 (bromodomain containing 4)
- MARS1 (methionyl-tRNA synthetase 1)
- RPL23AP32 (ribosomal protein L23a pseudogene 32)
- CC2D1A (coiled-coil and C2 domain containing 1A)
- PLCXD1 (phosphatidylinositol specific phospholipase C X domain containing 1)
- ONECUT2 (one cut homeobox 2)
- CLCN7 (Cl-/H+ antiporter 7)
- GPX2 (glutathione peroxidase 2)
- MBD1 (methyl-CpG binding domain protein 1)
- TCHH (trichohyalin)
- PDAP1 (PDGFA associated protein 1)
- MTERF4 (mitochondrial transcription termination factor 4)
- PDE8B (phosphodiesterase 8B)
- SLC24A3 (solute carrier family 24 member 3)
- OR12D2 (olfactory receptor family 12 subfamily D member 2)
- SPAM1 (sperm adhesion molecule 1)
- KIAA0930 (KIAA0930)
- LIG3 (DNA ligase 3)
- ATXN2L (ataxin 2 like)
- LLGL1 (LLGL scribble cell polarity complex component 1)
- ADCK2 (aarF domain containing kinase 2)
- GOSR2 (golgi SNAP receptor complex member 2)
- CHD3 (chromodomain helicase DNA binding protein 3)
- HOXA6 (homeobox A6)
- PLEKHB1 (pleckstrin homology domain containing B1)
- BCAT2 (branched chain amino acid transaminase 2)
- C2orf68 (chromosome 2 open reading frame 68)
- PDGFB (platelet derived growth factor subunit B)
- MAP4 (microtubule associated protein 4)
- STAT5B (signal transducer and activator of transcription 5B)
- CA12 (carbonic anhydrase 12)
- ARMCX4 (armadillo repeat containing X-linked 4)
- PER3 (period circadian regulator 3)
- GPC4 (glypican 4)
- PRDM2 (PR/SET domain 2)
- OTUD3 (OTU deubiquitinase 3)
- ZNF778 (zinc finger protein 778)
- ASTN2 (astrotactin 2)
- GRK5 (G protein-coupled receptor kinase 5)
- DSTYK (dual serine/threonine and tyrosine protein kinase)
- STK17B (serine/threonine kinase 17b)

Decreased expression (98):
ABLIM3, ACTR8, ACVR2B, ADPRM, AGPAT3, ALDH1B1, ATP8B2, BBC3, BCAS1, BEX4, BPNT2, BTBD7, CAPG, CASP3, CCNO, CHKB, CLN6, CRABP1, CTH, DCAF13, DDIT3, DDX54, DSCAM, ECHDC2, EIF5A2,
ENTPD6, FADS3, FLT4, FRAT1, GATA6, GNL3LP1, H2AC14, IFT22, IL15RA, INPP5E, IQSEC2, KLF3, LNPEP, LOC390998, LRFN3, LRRC49, LY6D, LY6G5C, LYPD1, LYPLA2P1, MB, MBTD1, MCRS1, MED22, MPI,
MRPL52, MSRA, MTA2, MTHFSD, NBEAL2, NPY5R, PALS2, PCDHA6, PDLIM2, PHLPP1, POU2F1, PRRG1, QTRT1, RAB3IL1, RAB5C, RABL3, REM1, RFNG, RHPN1-AS1, RIGI, RIN2, RIPK1, RNASEL, RNF121, RNF126P1,
SKA1, SLC25A28, SLC38A12, SLC9A1, SMG9, SPRYD7, SSBP3, STAG3, STAG3L4, STEEP1, TICAM1, TMEM212, TRIM25, TRIM5, TTLL1, TUBA3C, ULBP2, VGF, WFS1, YJU2B, ZFP69B, ZNF668, ZNF767P

Gene list: aceclofenac-7029
